# CPC006 MCF7 24H-4-demethoxydaunorubicin hydrochloride (65)-0.08

Organism: Homo sapiens
Source: Enrichr library LINCS L1000 Chem Pert
Set type: genes differentially expressed after treatment with a drug or compound
Resource: https://clue.io/

Up-regulated or higher (123):
- CAV3 (caveolin 3)
- RAD50 (RAD50 double strand break repair protein)
- COMMD8 (COMM domain containing 8)
- MISP (mitotic spindle positioning)
- BHLHE40 (basic helix-loop-helix family member e40)
- UBQLN2 (ubiquilin 2)
- ZNF83 (zinc finger protein 83)
- GABRB3 (gamma-aminobutyric acid type A receptor subunit beta3)
- IFT122 (intraflagellar transport 122)
- ELAVL2 (ELAV like RNA binding protein 2)
- ALDH1L1 (aldehyde dehydrogenase 1 family member L1)
- ELK1 (ETS transcription factor ELK1)
- MAGI1 (membrane associated guanylate kinase, WW and PDZ domain containing 1)
- USP22 (ubiquitin specific peptidase 22)
- CD4 (CD4 molecule)
- CYP2A7P1 (cytochrome P450 family 2 subfamily A member 7 pseudogene 1)
- EI24 (EI24 autophagy associated transmembrane protein)
- PRR14 (proline rich 14)
- FAM163A (family with sequence similarity 163 member A)
- RAC2 (Rac family small GTPase 2)
- ARHGAP35 (Rho GTPase activating protein 35)
- CDC40 (cell division cycle 40)
- SH3BP5 (SH3 domain binding protein 5)
- ANGEL2 (angel homolog 2)
- CYLD (CYLD lysine 63 deubiquitinase)
- L1CAM (L1 cell adhesion molecule)
- H2BC8 (H2B clustered histone 8)
- HTR5A (5-hydroxytryptamine receptor 5A)
- YME1L1 (YME1 like 1 ATPase)
- FERMT2 (FERM domain containing kindlin 2)
- PXMP2 (peroxisomal membrane protein 2)
- GCLC (glutamate-cysteine ligase catalytic subunit)
- AMHR2 (anti-Mullerian hormone receptor type 2)
- FUBP1 (far upstream element binding protein 1)
- HIBCH (3-hydroxyisobutyryl-CoA hydrolase)
- CYP2E1 (cytochrome P450 family 2 subfamily E member 1)
- FRMPD1 (FERM and PDZ domain containing 1)
- GABBR2 (gamma-aminobutyric acid type B receptor subunit 2)
- DDB2 (damage specific DNA binding protein 2)
- IGKC (immunoglobulin kappa constant)
- ANXA2P1 (annexin A2 pseudogene 1)
- PPP1R17 (protein phosphatase 1 regulatory subunit 17)
- LSM14A (LSM14A mRNA processing body assembly factor)
- CD47 (CD47 molecule)
- KBTBD2 (kelch repeat and BTB domain containing 2)
- HTRA1 (HtrA serine peptidase 1)
- CDKN2D (cyclin dependent kinase inhibitor 2D)
- ANXA2P2 (annexin A2 pseudogene 2)
- ARHGEF17 (Rho guanine nucleotide exchange factor 17)
- HERC5 (HECT and RLD domain containing E3 ubiquitin protein ligase 5)
- KBTBD11 (kelch repeat and BTB domain containing 11)
- IFNW1 (interferon omega 1)
- CEP164 (centrosomal protein 164)
- DNAH3 (dynein axonemal heavy chain 3)
- CCND2 (cyclin D2)
- STXBP1 (syntaxin binding protein 1)
- ALDH8A1 (aldehyde dehydrogenase 8 family member A1)
- CFLAR (CASP8 and FADD like apoptosis regulator)
- FASTKD2 (FASTK mitochondrial RNA regulator 2)
- SUGCT (succinyl-CoA:glutarate-CoA transferase)
- CNPPD1 (cyclin Pas1/PHO80 domain containing 1)
- GNL3L (G protein nucleolar 3 like)
- CDH8 (cadherin 8)
- GAR1 (GAR1 ribonucleoprotein)
- CRYZ (crystallin zeta)
- ASCL1 (achaete-scute family bHLH transcription factor 1)
- FRS2 (fibroblast growth factor receptor substrate 2)
- ALDH9A1 (aldehyde dehydrogenase 9 family member A1)
- AQP1 (aquaporin 1 (Colton blood group))
- NVL (nuclear VCP like)
- HTR3A (5-hydroxytryptamine receptor 3A)
- NR1H2 (nuclear receptor subfamily 1 group H member 2)
- AK2 (adenylate kinase 2)
- DTX2 (deltex E3 ubiquitin ligase 2)
- CCDC106 (coiled-coil domain containing 106)
- CDS2 (CDP-diacylglycerol synthase 2)
- ADCYAP1 (adenylate cyclase activating polypeptide 1)
- IKZF4 (IKAROS family zinc finger 4)
- DUSP22 (dual specificity phosphatase 22)
- DST (dystonin)
- TXNRD1 (thioredoxin reductase 1)
- CTSB (cathepsin B)
- AKAP13 (A-kinase anchoring protein 13)
- CRY2 (cryptochrome circadian regulator 2)
- TP53 (tumor protein p53)
- ICAM2 (intercellular adhesion molecule 2)
- CA3 (carbonic anhydrase 3)
- CFH (complement factor H)
- FBLN1 (fibulin 1)
- CCL17 (C-C motif chemokine ligand 17)
- NUP133 (nucleoporin 133)
- HIC2 (HIC ZBTB transcriptional repressor 2)
- ADH5 (alcohol dehydrogenase 5 (class III), chi polypeptide)
- CCDC177 (coiled-coil domain containing 177)
- FOXC2 (forkhead box C2)
- ASCL3 (achaete-scute family bHLH transcription factor 3)
- CAV2 (caveolin 2)
- COPZ1 (coat protein complex I subunit zeta 1)
- WSB1 (WD repeat and SOCS box containing 1)
- CTNNAL1 (catenin alpha like 1)
- ITPR1 (inositol 1,4,5-trisphosphate receptor type 1)
- GOLGA2 (golgin A2)
- FOXL1 (forkhead box L1)
- POP4 (POP4 ribonuclease P/MRP subunit)
- DGCR6L (DiGeorge syndrome critical region gene 6 like)
- TAF1A (TATA-box binding protein associated factor, RNA polymerase I subunit A)
- ZNF821 (zinc finger protein 821)
- AKR1C3 (aldo-keto reductase family 1 member C3)
- PNP (purine nucleoside phosphorylase)
- MARS1 (methionyl-tRNA synthetase 1)
- GZMK (granzyme K)
- ATP2B1 (ATPase plasma membrane Ca2+ transporting 1)
- ETV2 (ETS variant transcription factor 2)
- GGCX (gamma-glutamyl carboxylase)
- H3C3 (H3 clustered histone 3)
- MTCL1 (microtubule crosslinking factor 1)
- ENC1 (ectodermal-neural cortex 1)
- TCERG1 (transcription elongation regulator 1)
- TCTA (T cell leukemia translocation altered)
- HNRNPH2 (heterogeneous nuclear ribonucleoprotein H2)
- ARL4A (ARF like GTPase 4A)
- CLEC1B (C-type lectin domain family 1 member B)
- ALDOA (aldolase, fructose-bisphosphate A)

Down-regulated or lower (228):
ATP5MJ, FXYD3, ANXA3, NGRN, GUCY1A2, ATM, ENOPH1, CHAT, ACTB, DSCC1, CETP, TFDP1, GPATCH3, ADCY1, MYL9, COL4A6, H2AC8, CLDN9, TIMM17B, GOLGA7, SLC14A2, DUSP3, ARHGAP25, CENPA, GRID2,
NENF, AGK, COX7C, HNRNPC, BABAM2, ALOX12, CYP51A1, ERI2, CYP2D6, FGF18, ATP6V1D, ELMO1, GABPB1, GNB3, CROCC, H2AC6, TRAM2, GAS7, BCKDHB, CXADR, AICDA, TENT5A, CD86, ZC2HC1C, CDC16,
ARL1, AP3S2, ALOX12B, GAP43, GJB5, BOP1, GPM6A, ARMC9, FOLH1, APPBP2, IL1B, FAM215A, ASXL1, KIF14, COA1, CES3, CD6, BCL6, GPAA1, ARHGDIB, ANKHD1, BTN3A1, CHI3L1, TOR1A, GPLD1,
GORASP2, HROB, CALML4, USP7, NUSAP1, ARHGEF10, EIF2AK1, GTF2A1, CHKA, KHDC4, GIP, LSR, GABRP, RPN1, ERG28, CIC, FGFR2, ASB1, DMWD, FERMT2, AMH, ANKRD27, PRUNE1, ANKRD36BP2, ELSPBP1,
CYP2C9, COX6A1, GARNL3, H2AZ2, ERG, ATP6V0A1, OXCT1, ABCC6, EGFR, ADD3, CHST3, PAFAH1B3, TWF2, CDC123, GTPBP4, CHRNA4, HAMP, STAT5B, ADAM5, ACTR5, GNAO1, RAB31, CELSR1, H2BC9, ARHGAP26,
CDC14A, CDKL5, COL5A1, CNOT4, BFSP2, GNPDA1, NTRK2, ARMC8, ADGRF5, FAM234B, GK, ASTN1, IFNA2, CDK10, BAD, SACK1E, CDH18, FCAR, ARFIP1, ACTA1, GPX7, GABRG2, FUT2, FXR1, ATP6V1A,
RALGDS, FRAT2, GABRA5, C2CD2, ANXA5, GFI1B, ATP6AP2, DBN1, ITGA2B, CD84, IKBKE, ARHGEF40, GP9, BMP10, GMPR2, DEGS1, GPR25, CNTLN, EIF4G1, CPA2, CNIH1, ADGRE3, APAF1, DAXX, EPHB4,
EIF3M, ATP8B4, GNAS, CXCL1, CD47, BCAR3, CEACAM21, ATP2B1, MROH9, TIMM9, EPOR, DLX4, H2BC5, JMJD6, GMIP, GRK3, BACH1, DCAKD, AAK1, SNCA, ALAD, NPC1, FARSA, COX5B, ACOT13,
ARSL, GSTA1, CASP10, IFFO1, WASF3, ANKLE2, FRAT1, HGF, AMBRA1, AP4S1, HMGCS1, SATB1, EIF4EBP1, LAGE3, APBA1, EED, PSME2, ABHD2, RET, ARSB, FUBP1, KIFBP, FKBP15, PTPRC, HGFAC,
ANO10, CLDN15, GUCA2B
